CPC006 HEC108 6H-wortmannin-10.0
Homo sapiens, Enrichr library LINCS L1000 Chem Pert

Set type: genes differentially expressed after treatment with a drug or compound
Resource: https://clue.io/

Up-regulated or higher (87):
CDY1, GLUD2, DNAJC15, ANP32E, AKR1A1, ATP6V0E1, GINS2, CRYGB, MVB12B, EPHA3, GNLY, URI1, AGK, DKK3, NUCB2, NIPSNAP1, MPC2, DICER1, TLCD3A, ALDH7A1, DET1, DUSP22, ILF3, KDM4B, OSBPL7,
PTK2B, APMAP, CAV1, CCL25, EI24, SYK, SEC63, KIF22, SEC13, INTS9, PPIL2, NOTCH1, ZWILCH, LOX, IRS1, ADAM28, APOA1, DNTTIP2, COMMD4, BRD4, CHRNA9, CDADC1, CAPN10, LDLR, CCT8,
NRXN3, TNFRSF25, KAT8, HLA-DRA, SKIC2, NUBPL, RBM6, CAV2, DERA, ZWINT, CDC14B, NEK3, IGF1R, GRIN2A, BHLHE40, SORBS3, GLRA3, FOXD2, GGCX, NCR1, ATP6V0C, CLDN18, ARID5B, POGLUT2, CACNA1I,
HSD17B11, EIF4B, INO80B, TAOK2, ARPC2, DCAF6, ARID4B, LLPH, POLR2I, AAK1, UCP3, ALDH4A1

Down-regulated or lower (65):
- GYG2 (glycogenin 2)
- FEZ2 (fasciculation and elongation protein zeta 2)
- TERF1 (telomeric repeat binding factor 1)
- MAPKAPK2 (MAPK activated protein kinase 2)
- BLOC1S1 (biogenesis of lysosomal organelles complex 1 subunit 1)
- ADCK2 (aarF domain containing kinase 2)
- LINC01565 (long independently transcribed non-coding RNA 1565)
- RFX1 (regulatory factor X1)
- ADCY9 (adenylate cyclase 9)
- OR10J1 (olfactory receptor family 10 subfamily J member 1)
- SIKE1 (suppressor of IKBKE 1)
- BRD4 (bromodomain containing 4)
- GGCX (gamma-glutamyl carboxylase)
- LDHC (lactate dehydrogenase C)
- HESX1 (HESX homeobox 1)
- DDX3X (DEAD-box helicase 3 X-linked)
- SRGN (serglycin)
- GNL3L (G protein nucleolar 3 like)
- EZR (ezrin)
- SRC (SRC proto-oncogene, non-receptor tyrosine kinase)
- SOD2 (superoxide dismutase 2)
- PLP1 (proteolipid protein 1)
- BTBD7 (BTB domain containing 7)
- HOXA11 (homeobox A11)
- PLSCR2 (phospholipid scramblase 2)
- CDC40 (cell division cycle 40)
- ITGB6 (integrin subunit beta 6)
- TSPAN4 (tetraspanin 4)
- HSPG2 (heparan sulfate proteoglycan 2)
- ZRSR2 (zinc finger CCCH-type, RNA binding motif and serine/arginine rich 2)
- NCK2 (NCK adaptor protein 2)
- CREBBP (CREB binding lysine acetyltransferase)
- GRM5 (glutamate metabotropic receptor 5)
- ZNHIT1 (zinc finger HIT-type containing 1)
- ATP2B1 (ATPase plasma membrane Ca2+ transporting 1)
- SLC29A1 (solute carrier family 29 member 1 (Augustine blood group))
- ASF1A (anti-silencing function 1A histone chaperone)
- CPOX (coproporphyrinogen oxidase)
- SLC22A1 (solute carrier family 22 member 1)
- CORIN (corin, serine peptidase)
- PLXNA1 (plexin A1)
- AKT1 (AKT serine/threonine kinase 1)
- COCH (cochlin)
- G3BP2 (G3BP stress granule assembly factor 2)
- CTAG2 (cancer/testis antigen 2)
- EED (embryonic ectoderm development)
- CD22 (CD22 molecule)
- IGFBP2 (insulin like growth factor binding protein 2)
- IFT81 (intraflagellar transport 81)
- CDKN2D (cyclin dependent kinase inhibitor 2D)
- AHNAK (AHNAK nucleoprotein)
- GDI2 (GDP dissociation inhibitor 2)
- CFLAR (CASP8 and FADD like apoptosis regulator)
- BLNK (B cell linker)
- CDC25B (cell division cycle 25B)
- MCOLN1 (mucolipin TRP cation channel 1)
- ART3 (ADP-ribosyltransferase 3 (inactive))
- PPP1R12B (protein phosphatase 1 regulatory subunit 12B)
- PTK2 (protein tyrosine kinase 2)
- SCP2 (sterol carrier protein 2)
- FRS3 (fibroblast growth factor receptor substrate 3)
- KIAA0753 (KIAA0753)
- LAMA3 (laminin subunit alpha 3)
- CYP2R1 (cytochrome P450 family 2 subfamily R member 1)
- IGFBP1 (insulin like growth factor binding protein 1)
